# BRD-A93393712_-666_MCF7_24.0_h_10.0_um

Organism: Homo sapiens
Source: Harmonizome dataset LINCS L1000 CMAP Signatures of Differentially Expressed Genes for Small Molecules
Set type: small molecule perturbation
Association: gene-small molecule associations by differential expression of gene following small molecule perturbation
Measurement: gene expression by L1000 assay

Increased expression (23):
1060P11.3, ADM, AKR1B10, AKR1C1, ALDH2, ALDH3A2, AMFR, CKB, CLU, CTSL, DLK1, EPHX1, EPN2, GCLM, HMOX1, MICALL1, MIR22HG, S100A8, S100A9, S100P, SLC7A11, TPM2, TXNRD1

Decreased expression (24):
HSPA8, TMC5, CDK1, EVL, FBP1, NUAK1, MYH10, POLE2, HOXC6, MAPT, NREP, COL1A1, CFB, IGF1, ENC1, EPS8, CCNA2, AHR, UGCG, MMP7, SYT1, MUC1, EIF5A, FAP
